# LB-100_A-427

Organism: Homo sapiens
Source: Harmonizome dataset Tahoe Therapeutics Tahoe 100M Perturbation Atlas
Set type: drug perturbation
Association: gene-drug perturbation associations by differential expression of gene following drug perturbation
Measurement: gene expression by RNA-seq

LB-100 perturbation in A-427 cell line (Tahoe Therapeutics)

Increased expression (100):
NLGN1, SEMA3A, HMGA2, SCD, HSP90AA1, PDE4D, YAP1, GAPDH, RAB7A, DST, PITPNC1, NHSL1, SERPINB2, INTS6, ANXA1, PCDH7, EGR1, ACTG1, AKAP12, SEMA3C, EHBP1, CUBN, ZSWIM6, MSRB3, LRRTM4,
LDHA, ADIPOR2, ROBO2, CUX1, MKI67, LOC102724023, MACF1, MMP12, NEBL, EIF4G3, AGAP1, RIMS2, EDARADD, MAP1B, IMMP2L, HSPA8, EIF4G2, ERO1A, RASAL2, MTAP, TFPI, TAS2R14, HERC4, SETX, CSMD3,
PMEPA1, LPP, PDGFC, BABAM2, OLR1, ASAP1, ERC1, EXOC4, L3MBTL4, DNAJA1, CEP112, ASPH, CMIP, ANKRD11, JMJD1C, ANKS1B, SLC7A11, ASXL2, KCNQ5, PRDX1, DDIT3, PCDH9, HIVEP2, LRMDA, NUP98,
LRRC23, ANKRD17, DOCK1, RABGAP1L, CREM, MYPN, VTI1A, RSU1, ITGA2, PHACTR4, PDCD6, DTNA, RRM2, ASXL1, HDAC9, CCSER1, EIF4G1, CDH12, TBCA, TPM4, HUWE1, NAV3, ARIH1, R3HDM2, UAP1

Decreased expression (100):
TMSB10, AREG, VIM, PCBP2, UBC, SLC2A3, RPS27A, KDM3A, HSP90AB1, CXADR, RPL23, AHNAK, XPO1, ZBTB20, NEK7, ARL6IP1, PABPC1, BIRC6, TXNRD1, NPM1, CPOX, PUM2, MARCHF6, KLHL24, ZNF292,
EIF4A2, EEF2, MED13L, OGA, YBX1, NUCKS1, MYL12B, ECT2, TNPO1, FXR1, RAD21, MATR3, ALDH1A1, ERRFI1, MGAT4C, TAF1D, ARHGAP12, EIF4A1, THOC1, PCNP, NCOR1, POLR2A, TFG, STARD4, GASK1B,
PPP2R2A, CEP192, EGLN1, GARS1, CHD1, HNRNPA2B1, RBM27, HMGB2, PDK4, PIK3CA, MAP3K2, SLC25A36, EDN1, CNOT2, PJA2, HSPA5, PNISR, MYL6, VAPA, NAP1L1, CDK19, CEP95, HNRNPH1, LOC112694756, PREPL,
RB1CC1, RPLP1, PTMA, S100A6, ATP5F1B, OXR1, RPS24, ZFR, NPEPPS, PTMS, BRWD1, KIF5B, ADAM17, BCAS3, TOP2A, PPP1CB, MLLT10, ZMYM2, CAMTA1, FBXL20, NKTR, PHLDA1, YBX3, MON2, COG5
